Organism: Homo sapiens
Source: Harmonizome dataset NIBR DRUG-seq U2OS MoA Box Gene Expression Profiles
Set type: drug perturbation
Association: gene-drug perturbation associations by differential expression of gene following drug perturbation
Measurement: gene expression by RNA-seq

Increased expression (16):
- MYL12B (myosin light chain 12B)
- KRT81 (keratin 81)
- PMEPA1 (prostate transmembrane protein, androgen induced 1)
- KRT18 (keratin 18)
- GPX4 (glutathione peroxidase 4)
- RBP1 (retinol binding protein 1)
- TRAP1 (TNF receptor associated protein 1)
- NDUFB7 (NADH:ubiquinone oxidoreductase subunit B7)
- BOP1 (BOP1 ribosomal biogenesis factor)
- ALOX5 (arachidonate 5-lipoxygenase)
- SLC25A39 (solute carrier family 25 member 39)
- ITGA3 (integrin subunit alpha 3)
- PPIB (peptidylprolyl isomerase B)
- SERPINE1 (serpin family E member 1)
- SLC12A4 (solute carrier family 12 member 4)
- TRAPPC6A (trafficking protein particle complex subunit 6A)

Decreased expression (7):
- DHRS2 (dehydrogenase/reductase 2)
- RPS7 (ribosomal protein S7)
- TNNT1 (troponin T1, slow skeletal type)
- MAGED1 (MAGE family member D1)
- SELENOT (selenoprotein T)
- SYT12 (synaptotagmin 12)
- SIPA1L1 (signal induced proliferation associated 1 like 1)

Gene list: AB-63-UX23_10uM
Dose=10uM, 1-(5-Isoquinolinesulfonyl)-2-Methylpiperazine (Novartis, 3542)
Link: https://pubchem.ncbi.nlm.nih.gov/compound/3542
